Organism: Mus musculus
Source: Enrichr library HDSigDB Mouse 2021
Set type: gene signatures collected for Huntington's disease research
Resource: https://www.hdinhd.org/

Genes (703):
A4galt Abca1 Abcc4 Abi3bp Ackr3 Ackr4 Acox2 Acsm3 Adam12 Adam28 Adamts12 Adamtsl3 Adgrg2 Adgrg3 Adgrg6 Adi1 Adora2b Agr2 Ahcyl2 Ahnak Aipl1 Ajuba Aknad1 Aldh1a2 Aldob
Alox5ap Alpk2 Alx1 Alx4 Ang6 Angpt1 Angpt2 Ankrd22 Ankrd37 Ano6 Aoah Apcdd1 Apod Apold1 Aqp4 Aqp9 Areg Arg1 Arhgap10 Arhgap15 Arhgap29 Arhgap5 Arhgdib Arhgef38 Arhgef5
Arid5a Arpc1b Atoh8 Atp10d Atp11c Azgp1 B4galt1 Bag3 Baiap2l1 Bcl6 Bicc1 Birc3 Blnk Bmyc Bpi Bst1 Btg2 Btk C1qa C1qb C2 C3ar1 C5ar1 C5ar2 Cald1
Calhm5 Calhm6 Capn6 Card6 Cartpt Casp1 Casp4 Casp6 Casp7 Casp8 Cav1 Cav2 Ccdc102a Ccl20 Ccl26 Ccn2 Ccn3 Ccna2 Ccr1 Ccr9 Cd14 Cd160 Cd163 Cd180 Cd2
Cd28 Cd300lb Cd34 Cd37 Cd3e Cd4 Cd48 Cd53 Cd69 Cd79b Cd84 Cd86 Cd96 Cda Cdc14a Cdc20b Cdc6 Cdk2 Cdkn2c Ceacam2 Cfb Cfc1 Cfd Cfi Cgas
Ch25h Chek2 Chst4 Chsy1 Cks2 Cldn7 Clec3b Clec4e Clec7a Clic1 Clic3 Clic6 Cnn2 Col1a1 Col3a1 Col6a2 Col6a3 Col8a2 Copz2 Cox6b2 Coxfa4l2 Cped1 Cpq Cpvl Cpxm1
Crygn Csf1r Csf2ra Csf3 Ctsc Ctss Cxcl13 Cxcl3 Cxcl5 Cyba Cybb Cybrd1 Cyp39a1 Cytip Cytl1 Dab2 Dapp1 Dcdc2c Ddit4l Ddr2 Defb1 Dhrs3 Dhrs9 Dna2 Dock2
Dock8 Dok2 Dpep1 Dram1 Dsc2 Dusp1 Ebi3 Ecel1 Ecm2 Ecrg4 Edn1 Edn2 Efna4 Egfl6 Egfr Elf1 Elovl7 Emcn Emilin2 Emp1 Emp3 Emx2 Enpp1 Enpp6 Epha2
Eps8 Esm1 Evc2 Evi2 Evx1 Evx2 Eya1 Eya2 Ezr F11 F5 Fabp7 Fam167b Fam180a Fam3b Fam89a Fbln5 Fbxo5 Fcer1a Fcer1g Fcgr2b Fcgrt Fezf1 Ffar2 Fgd6
Fgf2 Fgl1 Fkbp5 Fli1 Flt1 Fmo1 Fmo2 Fmo3 Fndc11 Fndc3b Folr2 Foxa1 Foxc2 Foxd4 Foxf1 Foxi2 Foxo1 Fpr-rs7 Fpr3 Fstl1 Fxyd3 Fxyd5 Fzd1 Fzd2 Fzd9
G0s2 Gabre Gabrg1 Gabrr2 Gadd45b Gal Galm Garem2 Gata2 Gata3 Gcgr Gdf15 Gimap3 Gimap4 Gimap6 Gja1 Gja4 Gjb6 Glis3 Gmfg Gmpr Gna13 Gng11 Gng12 Gpc3
Gpc4 Gpha2 Gpr160 Gpr171 Gpr34 Gpr4 Gpr65 Gpr82 Gpr83 Gprc5a Gpsm3 Gramd1c Grb14 Grtp1 Gsdmd Gsx1 Gzmk Gzmm H2aj H2bc12 Hcar2 Hcls1 Hebp2 Hes1 Hes7
Hfe Hgf Hhex Hif3a Hilpda Hk2 Hk3 Hlx Hoxa3 Hoxb2 Hoxb3 Hoxb6 Hoxc4 Hp Hpgd Hpgds Hrh4 Hsd11b2 Hsd17b2 Hspa1a Hspa1b Hspb1 Htra3 Hyal2 Icam2
Id1 Ifitm1 Ifitm2 Ifrd1 Igfbp3 Igfbp5 Igfbp6 Igsf6 Ikbip Ikzf1 Ikzf2 Il13ra1 Il18r1 Il18rap Il1r1 Il1rn Il2ra Il6 Il7r Inmt Inpp5d Insc Insrr Iqgap2 Irf1
Irf8 Itga1 Itga5 Itgam Itgb2l Itgb8 Itgbl1 Itih2 Itprip Jag1 Jam2 Jaml Kcnj13 Kcnn3 Kctd12 Kdf1 Kera Klf15 Klf2 Klhl6 Krt18 Krt8 Kynu Lair1 Lamb2
Laptm5 Lats2 Lck Lcn6 Lcp1 Lef1 Lefty1 Lefty2 Lhcgr Lhx2 Lifr Lilra5 Lims1 Lipc Lmx1b Lpar6 Lrg1 Lrmda Lrrc25 Lrrc3 Lrrc32 Lsmem1 Ltbp2 Ly75 Ly86
Ly96 Mamdc2 Map3k8 Map7d3 Mcoln3 Mdfi Mecom Mertk Mex3a Mfap2 Mfap4 Mfap5 Mgam Mgarp Mgp Mia Mia2 Mir1247 Mir214 Mir29a Mkln1 Mlkl Mmp14 Mmp19 Mmp25
Mmp8 Mrc2 Mrgprf Ms4a14 Ms4a7 Msln Msr1 Mstn Msx2 Mybpc1 Myh7 Myo1f Myof Mzb1 N4bp2 Naaladl1 Nags Nampt Nbeal1 Nccrp1 Ncf2 Ncf4 Neurl3 Nfatc4 Nfe2
Nfkbiz Nkx6-1 Nod2 Nos3 Nostrin Notch2 Npc1l1 Npnt Npw Nr2f2 Nupr1 Nwd1 Olah Olfm4 Olfml3 Osr2 Otog Otos Otulinl Oxtr P2ry14 Palmd Papss2 Pard3 Parvg
Pawr Pax1 Pax9 Pck1 Pcolce2 Pdgfrl Pdk4 Pdlim1 Pepf Pf4 Pgf Pgm2 Pgr Phactr2 Phyhd1 Pi15 Pik3ap1 Pik3r5 Pla1a Pla2g2a Pla2r1 Plac8 Plaur Plek Plp2
Plscr4 Pmel Pnp Podn Pof1b Poglut2 Pon2 Pou4f1 Ppbp Ppp1r1c Prkx Prok2 Pros1 Proser2 Prrx1 Prrx2 Prss23 Prss35 Prx Pstpip2 Ptar1 Ptgds Ptger4 Ptpn13 Ptpn22
Ptprc Pttg1 Pxdc1 Pycard Pygl Rab11fip1 Rab13 Rab20 Rab27a Rab32 Rarres2 Rasgrp4 Rbm47 Rbpms2 Rcn1 Rep15 Retn Rflna Rflnb Rgcc Rgs10 Rgs18 Rgs2 Rhod Ripk4
Rnase4 Rnf144b Rnf217 Rpl22l1 Rpl9 Rrad Runx1 S100a11 S100a6 S1pr3 S1pr4 Samd11 Samsn1 Sash1 Scel Scin Sdc2 Sema3c Sema3d Sema3f Serpina5 Serping1 Serpinh1 Set Sh3tc1
Shox2 Siglecl2 Sik1 Sirpa Six4 Sla Slamf1 Slamf6 Slamf7 Slc15a2 Slc16a1 Slc16a4 Slc16a9 Slc18b1 Slc22a3 Slc25a21 Slc25a48 Slc2a12 Slc2a5 Slc39a12 Slc43a3 Slc4a11 Slc52a3 Slc5a5 Slc6a12
Slc6a3 Slc7a11 Slc7a7 Slc9a4 Slco4a1 Smad6 Smtn Snai2 Snx20 Snx7 Socs3 Sox2 Sparc Spesp1 Spink2 Spr Sqor Srarp St6galnac3 Stard8 Steap4 Stk17b Stom Stx11 Svil
Syk Tal1 Tbx18 Tbx3 Tbx5 Tbxas1 Tdrd9 Tead2 Tec Tent5a Tesl2 Tex15 Tfap2c Tff3 Tfpi Tfpi2 Tgfb1 Tgfb2 Tgfbr2 Tgif1 Thap2 Thbd Timp1 Timp3 Tinagl1
Tlr1 Tlr2 Tlr4 Tlr6 Tlr7 Tm4sf1 Tmem45b Tmem92 Tmt1b Tnf Tnfaip8 Tnfrsf10b Tnfrsf1b Tnnc1 Tob1 Tpd52l1 Traf3ip3 Tram1 Trim12a Trim38 Trim6 Trps1 Tslp Tubal3 Tubb6
Tyrobp Ubl4b Ucn2 Ung Vamp5 Vamp8 Vasp Vcam1 Vcan Vim Vpreb3 Vsig4 Wdr64 Wee1 Wfikkn2 Wnk4 Wnt16 Wwtr1 Yap1 Ybx3 Yes1 Zbed6 Zc3h12a Zfp36 Zfp36l1
Zfp36l2 Zic2 Zic5

Gene set: Genes Up-Regulated In HD Markers In Human Prefrontal Cortex GSE64810
Study: GSE64810
